cicloheximide-5743
Homo sapiens, Harmonizome dataset CMAP Signatures of Differentially Expressed Genes for Small Molecules

Set type: small molecule perturbation
Association: gene-small molecule associations by differential expression of gene following small molecule perturbation
Measurement: gene expression by microarray

Increased expression (100):
- ADAMTS1 (ADAM metallopeptidase with thrombospondin type 1 motif 1)
- ADM (adrenomedullin)
- AKAP12 (A-kinase anchoring protein 12)
- ANGPTL4 (angiopoietin like 4)
- AREG (amphiregulin)
- ARID5B (AT-rich interaction domain 5B)
- ARL14 (ARF like GTPase 14)
- ATF3 (activating transcription factor 3)
- BDNF (brain derived neurotrophic factor)
- BIRC3 (baculoviral IAP repeat containing 3)
- BMP2 (bone morphogenetic protein 2)
- CCN1 (cellular communication network factor 1)
- CCN2 (cellular communication network factor 2)
- CDKN1A (cyclin dependent kinase inhibitor 1A)
- CLDN1 (claudin 1)
- COL4A6 (collagen type IV alpha 6 chain)
- CREB5 (cAMP responsive element binding protein 5)
- CXCL2 (C-X-C motif chemokine ligand 2)
- CYP1A1 (cytochrome P450 family 1 subfamily A member 1)
- CYP1B1 (cytochrome P450 family 1 subfamily B member 1)
- DIO2 (iodothyronine deiodinase 2)
- DLX2 (distal-less homeobox 2)
- DMBT1 (deleted in malignant brain tumors 1)
- DUSP1 (dual specificity phosphatase 1)
- EDN1 (endothelin 1)
- EGR2 (early growth response 2)
- ELL2 (elongation factor for RNA polymerase II 2)
- ETS2 (ETS proto-oncogene 2, transcription factor)
- FCMR (Fc mu receptor)
- FOSL2 (FOS like 2, AP-1 transcription factor subunit)
- GADD45A (growth arrest and DNA damage inducible alpha)
- GADD45B (growth arrest and DNA damage inducible beta)
- GATA3 (GATA binding protein 3)
- GATA6 (GATA binding protein 6)
- GEM (GTP binding protein overexpressed in skeletal muscle)
- H1-10 (H1.10 linker histone)
- H1-2 (H1.2 linker histone, cluster member)
- H2AC11 (H2A clustered histone 11)
- H2AC25 (H2A clustered histone 25)
- H2AC6 (H2A clustered histone 6)
- H2AC8 (H2A clustered histone 8)
- H2BC10 (H2B clustered histone 10)
- H2BC11 (H2B clustered histone 11)
- H2BC12L (H2B clustered histone 12 like)
- H2BC21 (H2B clustered histone 21)
- H2BC4 (H2B clustered histone 4)
- H2BC5 (H2B clustered histone 5)
- H2BC6 (H2B clustered histone 6)
- H2BC7 (H2B clustered histone 7)
- H2BC8 (H2B clustered histone 8)
- H2BC9 (H2B clustered histone 9)
- H3C10 (H3 clustered histone 10)
- H3C2 (H3 clustered histone 2)
- H4C8 (H4 clustered histone 8)
- HBEGF (heparin binding EGF like growth factor)
- HDAC9 (histone deacetylase 9)
- ID3 (inhibitor of DNA binding 3)
- IFIT2 (interferon induced protein with tetratricopeptide repeats 2)
- IL11 (interleukin 11)
- IL1A (interleukin 1 alpha)
- IL24 (interleukin 24)
- IL6 (interleukin 6)
- INHBA (inhibin subunit beta A)
- JUN (Jun proto-oncogene, AP-1 transcription factor subunit)
- KLF6 (KLF transcription factor 6)
- KMO (kynurenine 3-monooxygenase)
- LIF (LIF interleukin 6 family cytokine)
- MAFF (MAF bZIP transcription factor F)
- MIOS (meiosis regulator for oocyte development)
- OASL (2'-5'-oligoadenylate synthetase like)
- PDE4B (phosphodiesterase 4B)
- PER1 (period circadian regulator 1)
- PHLDA1 (pleckstrin homology like domain family A member 1)
- PIM1 (Pim-1 proto-oncogene, serine/threonine kinase)
- PPP1R15A (protein phosphatase 1 regulatory subunit 15A)
- PTGS2 (prostaglandin-endoperoxide synthase 2)
- PTHLH (parathyroid hormone like hormone)
- RASSF1 (Ras association domain family member 1)
- RELB (RELB proto-oncogene, NF-kB subunit)
- RHOB (ras homolog family member B)
- RND1 (Rho family GTPase 1)
- S1PR1 (sphingosine-1-phosphate receptor 1)
- SAMD4A (sterile alpha motif domain containing 4A)
- SGK1 (serum/glucocorticoid regulated kinase 1)
- SLC30A1 (solute carrier family 30 member 1)
- SNAI2 (snail family transcriptional repressor 2)
- SNAPC1 (small nuclear RNA activating complex polypeptide 1)
- SOX4 (SRY-box transcription factor 4)
- STC2 (stanniocalcin 2)
- STK17B (serine/threonine kinase 17b)
- SYNE1 (spectrin repeat containing nuclear envelope protein 1)
- TBX3 (T-box transcription factor 3)
- TGFB2 (transforming growth factor beta 2)
- TIPARP (TCDD inducible poly(ADP-ribose) polymerase)
- TNFAIP3 (TNF alpha induced protein 3)
- TSC22D1 (TSC22 domain family member 1)
- TUFT1 (tuftelin 1)
- TXNIP (thioredoxin interacting protein)
- UGCG (UDP-glucose ceramide glucosyltransferase)
- ZNF76 (zinc finger protein 76)

Decreased expression (99):
- ABCA3 (ATP binding cassette subfamily A member 3)
- CBR3 (carbonyl reductase 3)
- HIRA (histone cell cycle regulator)
- CYP27A1 (cytochrome P450 family 27 subfamily A member 1)
- GUCY1A1 (guanylate cyclase 1 soluble subunit alpha 1)
- CHRM3 (cholinergic receptor muscarinic 3)
- USP18 (ubiquitin specific peptidase 18)
- SH3TC2 (SH3 domain and tetratricopeptide repeats 2)
- LGR4 (leucine rich repeat containing G protein-coupled receptor 4)
- CHST15 (carbohydrate sulfotransferase 15)
- EHBP1L1 (EH domain binding protein 1 like 1)
- GLCE (glucuronic acid epimerase)
- STARD7 (StAR related lipid transfer domain containing 7)
- KLF11 (KLF transcription factor 11)
- GUSBP3 (GUSB pseudogene 3)
- HSD17B2 (hydroxysteroid 17-beta dehydrogenase 2)
- TSPAN12 (tetraspanin 12)
- AREL1 (apoptosis resistant E3 ubiquitin protein ligase 1)
- TNFRSF1A (TNF receptor superfamily member 1A)
- TBC1D16 (TBC1 domain family member 16)
- PAK6 (p21 (RAC1) activated kinase 6)
- TRIB2 (tribbles pseudokinase 2)
- ZNF668 (zinc finger protein 668)
- TMCC2 (transmembrane and coiled-coil domain family 2)
- INPP5E (inositol polyphosphate-5-phosphatase E)
- NACC2 (NACC family member 2)
- HSPA8 (heat shock protein family A (Hsp70) member 8)
- ITPKB (inositol-trisphosphate 3-kinase B)
- PDZD2 (PDZ domain containing 2)
- RNASE4 (ribonuclease A family member 4)
- FUT8 (fucosyltransferase 8)
- VASH2 (vasohibin 2)
- IL4R (interleukin 4 receptor)
- TESK2 (testis associated actin remodelling kinase 2)
- PIK3C2B (phosphatidylinositol-4-phosphate 3-kinase catalytic subunit type 2 beta)
- BAG3 (BAG cochaperone 3)
- HSPA1A (heat shock protein family A (Hsp70) member 1A)
- BDH1 (3-hydroxybutyrate dehydrogenase 1)
- MXD3 (MAX dimerization protein 3)
- CDADC1 (cytidine and dCMP deaminase domain containing 1)
- EFNA4 (ephrin A4)
- PHTF1 (putative homeodomain transcription factor 1)
- SCAMP5 (secretory carrier membrane protein 5)
- LMNB1 (lamin B1)
- MACO1 (macoilin 1)
- SESN1 (sestrin 1)
- OLFML2A (olfactomedin like 2A)
- KCTD15 (potassium channel tetramerization domain containing 15)
- PTGER2 (prostaglandin E receptor 2)
- ALG12 (ALG12 alpha-1,6-mannosyltransferase)
- DTX4 (deltex E3 ubiquitin ligase 4)
- CCDC25 (coiled-coil domain containing 25)
- ARB2A (ARB2 cotranscriptional regulator A)
- LRRC37A3 (leucine rich repeat containing 37 member A3)
- HSPA2 (heat shock protein family A (Hsp70) member 2)
- CGREF1 (cell growth regulator with EF-hand domain 1)
- AGAP1 (ArfGAP with GTPase domain, ankyrin repeat and PH domain 1)
- LPCAT1 (lysophosphatidylcholine acyltransferase 1)
- EEIG1 (estrogen-induced osteoclastogenesis regulator 1)
- MKNK2 (MAPK interacting serine/threonine kinase 2)
- HDAC4 (histone deacetylase 4)
- PAGR1 (PAXIP1 associated glutamate rich protein 1)
- ITGA2 (integrin subunit alpha 2)
- NINL (ninein like)
- FZD3 (frizzled class receptor 3)
- EHD3 (EH domain containing 3)
- NAIP (NLR family apoptosis inhibitory protein)
- SALL2 (spalt like transcription factor 2)
- CCNE2 (cyclin E2)
- DIP2A (DIP2 acetate--CoA ligase A)
- RAB3A (RAB3A, member RAS oncogene family)
- RASSF2 (Ras association domain family member 2)
- SRGAP2 (SLIT-ROBO Rho GTPase activating protein 2)
- ABCC5 (ATP binding cassette subfamily C member 5)
- PANX1 (pannexin 1)
- GPR137B (G protein-coupled receptor 137B)
- ANKRD36 (ankyrin repeat domain 36)
- SLC25A40 (solute carrier family 25 member 40)
- FZD4 (frizzled class receptor 4)
- SNPH (syntaphilin)
- PHLDA3 (pleckstrin homology like domain family A member 3)
- IGSF3 (immunoglobulin superfamily member 3)
- CERK (ceramide kinase)
- IKZF5 (IKAROS family zinc finger 5)
- ANKRD36B (ankyrin repeat domain 36B)
- AXIN1 (axin 1)
- ASB13 (ankyrin repeat and SOCS box containing 13)
- TRAK2 (trafficking kinesin protein 2)
- HILPDA (hypoxia inducible lipid droplet associated)
- EPHB6 (EPH receptor B6)
- CSK (C-terminal Src kinase)
- FBXL4 (F-box and leucine rich repeat protein 4)
- SOX12 (SRY-box transcription factor 12)
- SKI (SKI proto-oncogene)
- MFSD11 (major facilitator superfamily domain containing 11)
- KLHL3 (kelch like family member 3)
- P2RY2 (purinergic receptor P2Y2)
- HEY1 (hes related family bHLH transcription factor with YRPW motif 1)
- ALAS1 (5'-aminolevulinate synthase 1)
